CPC006 SW620 6H-BRD-A12409803-40.0
Homo sapiens, Enrichr library LINCS L1000 Chem Pert

Set type: genes differentially expressed after treatment with a drug or compound
Resource: https://clue.io/

Up-regulated or higher (43):
- ABR (ABR activator of RhoGEF and GTPase)
- ACAT2 (acetyl-CoA acetyltransferase 2)
- ADRA1A (adrenoceptor alpha 1A)
- ADRB2 (adrenoceptor beta 2)
- AKAP13 (A-kinase anchoring protein 13)
- ASB4 (ankyrin repeat and SOCS box containing 4)
- ATG9A (autophagy related 9A)
- ATP1B1 (ATPase Na+/K+ transporting subunit beta 1)
- ATP6V0C (ATPase H+ transporting V0 subunit c)
- BMAL1 (basic helix-loop-helix ARNT like 1)
- CCND1 (cyclin D1)
- CD84 (CD84 molecule)
- CHD5 (chromodomain helicase DNA binding protein 5)
- COPS8 (COP9 signalosome subunit 8)
- CUL9 (cullin 9)
- EBP (EBP cholestenol delta-isomerase)
- EDEM1 (ER degradation enhancing alpha-mannosidase like protein 1)
- FN1 (fibronectin 1)
- GABBR2 (gamma-aminobutyric acid type B receptor subunit 2)
- H2AZ1 (H2A.Z variant histone 1)
- H2BC8 (H2B clustered histone 8)
- HMOX1 (heme oxygenase 1)
- HUNK (hormonally up-regulated Neu-associated kinase)
- HUS1 (HUS1 checkpoint clamp component)
- IL16 (interleukin 16)
- IL6ST (interleukin 6 cytokine family signal transducer)
- INPP4A (inositol polyphosphate-4-phosphatase type I A)
- ITGA2 (integrin subunit alpha 2)
- ITGA2B (integrin subunit alpha 2b)
- KLHDC8A (kelch domain containing 8A)
- MRM1 (mitochondrial rRNA methyltransferase 1)
- NR4A3 (nuclear receptor subfamily 4 group A member 3)
- NRSN2 (neurensin 2)
- NRTN (neurturin)
- PCNA (proliferating cell nuclear antigen)
- PHKA1 (phosphorylase kinase regulatory subunit alpha 1)
- PIN1 (peptidylprolyl cis/trans isomerase, NIMA-interacting 1)
- PRDX3 (peroxiredoxin 3)
- RAI14 (retinoic acid induced 14)
- SLC25A46 (solute carrier family 25 member 46)
- UBR7 (ubiquitin protein ligase E3 component n-recognin 7)
- WASF3 (WASP family member 3)
- XK (X-linked Kx blood group antigen, Kell and VPS13A binding protein)

Down-regulated or lower (55):
- ZNHIT3 (zinc finger HIT-type containing 3)
- ZNHIT6 (zinc finger HIT-type containing 6)
- ZYX (zyxin)
- ZNHIT2 (zinc finger HIT-type containing 2)
- ATP6V0E1 (ATPase H+ transporting V0 subunit e1)
- KLK13 (kallikrein related peptidase 13)
- AKIRIN2-AS1
- CRB1 (crumbs cell polarity complex component 1)
- ZNF839 (zinc finger protein 839)
- ZRSR2 (zinc finger CCCH-type, RNA binding motif and serine/arginine rich 2)
- REG1CP (regenerating family member 1 gamma, pseudogene)
- ATP2B4 (ATPase plasma membrane Ca2+ transporting 4)
- ZNF783 (zinc finger protein 783)
- ADCY2 (adenylate cyclase 2)
- FAM149B1 (family with sequence similarity 149 member B1)
- DICER1 (dicer 1, ribonuclease III)
- DR1 (down-regulator of transcription 1)
- ACKR4 (atypical chemokine receptor 4)
- ATP6V0C (ATPase H+ transporting V0 subunit c)
- CD36 (CD36 molecule (CD36 blood group))
- FMR1 (fragile X messenger ribonucleoprotein 1)
- APBB2 (amyloid beta precursor protein binding family B member 2)
- DUSP1 (dual specificity phosphatase 1)
- C10orf95 (chromosome 10 open reading frame 95)
- GGCX (gamma-glutamyl carboxylase)
- CACNA1I (calcium voltage-gated channel subunit alpha1 I)
- ANKRA2 (ankyrin repeat family A member 2)
- CCL5 (C-C motif chemokine ligand 5)
- CA4 (carbonic anhydrase 4)
- ATP6V1D (ATPase H+ transporting V1 subunit D)
- CARMIL1 (capping protein regulator and myosin 1 linker 1)
- SPTAN1 (spectrin alpha, non-erythrocytic 1)
- BCLAF1 (BCL2 associated transcription factor 1)
- ABHD6 (abhydrolase domain containing 6, acylglycerol lipase)
- COPB2 (coat protein complex I subunit beta 2)
- HDAC6 (histone deacetylase 6)
- BBS7 (Bardet-Biedl syndrome 7)
- CALU (calumenin)
- SH3BP5 (SH3 domain binding protein 5)
- JPT2 (Jupiter microtubule associated homolog 2)
- DKK3 (dickkopf Wnt signaling pathway inhibitor 3)
- DOP1A (DOP1 leucine zipper like protein A)
- ZPBP (zona pellucida binding protein)
- BAHCC1 (BAH domain and coiled-coil containing 1)
- GABRR2 (gamma-aminobutyric acid type A receptor subunit rho2)
- ZSCAN12 (zinc finger and SCAN domain containing 12)
- CDC40 (cell division cycle 40)
- ZNF79 (zinc finger protein 79)
- AKR1A1 (aldo-keto reductase family 1 member A1)
- EHMT1 (euchromatic histone lysine methyltransferase 1)
- XPNPEP1 (X-prolyl aminopeptidase 1)
- CEP85 (centrosomal protein 85)
- GNA15 (G protein subunit alpha 15)
- CAPRIN1 (cell cycle associated protein 1)
- ARHGAP35 (Rho GTPase activating protein 35)
